Organism: Homo sapiens
Source: Harmonizome dataset Tahoe Therapeutics Tahoe 100M Perturbation Atlas
Set type: drug perturbation
Association: gene-drug perturbation associations by differential expression of gene following drug perturbation
Measurement: gene expression by RNA-seq

Increased expression (100):
- SRRM2 (serine/arginine repetitive matrix 2)
- EIF1 (eukaryotic translation initiation factor 1)
- KRT8 (keratin 8)
- ZNRF3 (zinc and ring finger 3)
- RPS6 (ribosomal protein S6)
- H1-0 (H1.0 linker histone)
- PPDPF (pancreatic progenitor cell differentiation and proliferation factor)
- CADPS (calcium dependent secretion activator)
- NEBL (nebulette)
- SPTBN1 (spectrin beta, non-erythrocytic 1)
- PTMA (prothymosin alpha)
- KMT2E (lysine methyltransferase 2E (inactive))
- LUC7L3 (LUC7 like 3 pre-mRNA splicing factor)
- SYNE2 (spectrin repeat containing nuclear envelope protein 2)
- NCOA3 (nuclear receptor coactivator 3)
- HLA-A (major histocompatibility complex, class I, A)
- B2M (beta-2-microglobulin)
- TMSB10 (thymosin beta 10)
- RNF43 (ring finger protein 43)
- FTL (ferritin light chain)
- SEMA3B (semaphorin 3B)
- PLEC (plectin)
- STT3B (STT3 oligosaccharyltransferase complex catalytic subunit B)
- RPL23 (ribosomal protein L23)
- MGAT5 (alpha-1,6-mannosylglycoprotein 6-beta-N-acetylglucosaminyltransferase)
- UBE2H (ubiquitin conjugating enzyme E2 H)
- ARHGAP32 (Rho GTPase activating protein 32)
- KRT18 (keratin 18)
- RBM33 (RNA binding motif protein 33)
- HSPA8 (heat shock protein family A (Hsp70) member 8)
- HOXA3 (homeobox A3)
- CEMIP (cell migration inducing hyaluronidase 1)
- GULP1 (GULP PTB domain containing engulfment adaptor 1)
- RPL13A (ribosomal protein L13a)
- ARHGEF12 (Rho guanine nucleotide exchange factor 12)
- SERINC5 (serine incorporator 5)
- RPL28 (ribosomal protein L28)
- LMTK2 (lemur tail kinase 2)
- SETD5 (SET domain containing 5)
- SNTB1 (syntrophin beta 1)
- PRELID2 (PRELI domain containing 2)
- FTH1 (ferritin heavy chain 1)
- EPCAM (epithelial cell adhesion molecule)
- TGFBR2 (transforming growth factor beta receptor 2)
- ZNF292 (zinc finger protein 292)
- USP3 (ubiquitin specific peptidase 3)
- ACTG1 (actin gamma 1)
- MKLN1 (muskelin 1)
- TRIM2 (tripartite motif containing 2)
- ELF3 (E74 like ETS transcription factor 3)
- FMR1 (fragile X messenger ribonucleoprotein 1)
- CHD6 (chromodomain helicase DNA binding protein 6)
- PTPRJ (protein tyrosine phosphatase receptor type J)
- DEK (DEK proto-oncogene)
- ARHGAP42 (Rho GTPase activating protein 42)
- RICTOR (RPTOR independent companion of MTOR complex 2)
- RNF13 (ring finger protein 13)
- DIDO1 (death inducer-obliterator 1)
- PRRC2C (proline rich coiled-coil 2C)
- RPS13 (ribosomal protein S13)
- RNF145 (ring finger protein 145)
- ZNF148 (zinc finger protein 148)
- ANKRD11 (ankyrin repeat domain 11)
- OSBPL10 (oxysterol binding protein like 10)
- ERBB3 (erb-b2 receptor tyrosine kinase 3)
- LOC112694756 (uncharaterized LOC112694756)
- MATR3 (matrin 3)
- PDE4D (phosphodiesterase 4D)
- PGK1 (phosphoglycerate kinase 1)
- AOPEP (aminopeptidase O (putative))
- CD9 (CD9 molecule)
- ARHGAP12 (Rho GTPase activating protein 12)
- MYO10 (myosin X)
- OXR1 (oxidation resistance 1)
- CALR (calreticulin)
- SLC2A1 (solute carrier family 2 member 1)
- RAD21 (RAD21 cohesin complex component)
- DSCAM (DS cell adhesion molecule)
- EEF1A1 (eukaryotic translation elongation factor 1 alpha 1)
- EPS8 (EGFR pathway substrate 8, signaling adaptor)
- CTNND1 (catenin delta 1)
- PNISR (PNN interacting serine and arginine rich protein)
- YAP1 (Yes1 associated transcriptional regulator)
- CD74 (CD74 molecule)
- VSNL1 (visinin like 1)
- TNRC6A (trinucleotide repeat containing adaptor 6A)
- TXNIP (thioredoxin interacting protein)
- FMN1 (formin 1)
- NACA (nascent polypeptide associated complex subunit alpha)
- ERGIC3 (ERGIC and golgi 3)
- KMT2C (lysine methyltransferase 2C)
- HOXB3 (homeobox B3)
- PRELID3B (PRELI domain containing 3B)
- TNRC6B (trinucleotide repeat containing adaptor 6B)
- SCD (stearoyl-CoA desaturase)
- RPS16 (ribosomal protein S16)
- SF1 (splicing factor 1)
- MTMR3 (myotubularin related protein 3)
- BCLAF1 (BCL2 associated transcription factor 1)
- NCKAP1 (NCK associated protein 1)

Decreased expression (100):
- EZR (ezrin)
- VCL (vinculin)
- NCEH1 (neutral cholesterol ester hydrolase 1)
- MACC1 (MET transcriptional regulator MACC1)
- SMURF2 (SMAD specific E3 ubiquitin protein ligase 2)
- SLC2A3 (solute carrier family 2 member 3)
- EGR1 (early growth response 1)
- NFAT5 (nuclear factor of activated T cells 5)
- PTPRN2 (protein tyrosine phosphatase receptor type N2)
- MAML2 (mastermind like transcriptional coactivator 2)
- HSPA5 (heat shock protein family A (Hsp70) member 5)
- TGFA (transforming growth factor alpha)
- MYOF (myoferlin)
- SDK1 (sidekick cell adhesion molecule 1)
- BCL2L1 (BCL2 like 1)
- RALY (RALY heterogeneous nuclear ribonucleoprotein)
- TJP1 (tight junction protein 1)
- FRMD5 (FERM domain containing 5)
- LOC102724023 (glutamine amidotransferase class 1 domain containing 3B)
- WWC1 (WW and C2 domain containing 1)
- IER3 (immediate early response 3)
- FOSL1 (FOS like 1, AP-1 transcription factor subunit)
- ITGB1 (integrin subunit beta 1)
- CALU (calumenin)
- STAT1 (signal transducer and activator of transcription 1)
- SLC20A2 (solute carrier family 20 member 2)
- ANXA2 (annexin A2)
- DCBLD2 (discoidin, CUB and LCCL domain containing 2)
- STAU1 (staufen double-stranded RNA binding protein 1)
- TNFRSF21 (TNF receptor superfamily member 21)
- CDC42BPA (CDC42 binding protein kinase alpha)
- GPRC5A (G protein-coupled receptor class C group 5 member A)
- TFRC (transferrin receptor)
- PCSK5 (proprotein convertase subtilisin/kexin type 5)
- CCND1 (cyclin D1)
- IFRD1 (interferon related developmental regulator 1)
- ASAP1 (ArfGAP with SH3 domain, ankyrin repeat and PH domain 1)
- EHBP1 (EH domain binding protein 1)
- IMMP2L (inner mitochondrial membrane peptidase subunit 2)
- EDN1 (endothelin 1)
- MALT1 (MALT1 paracaspase)
- PICALM (phosphatidylinositol binding clathrin assembly protein)
- ZSWIM6 (zinc finger SWIM-type containing 6)
- AZIN1 (antizyme inhibitor 1)
- LDHA (lactate dehydrogenase A)
- GNAS (GNAS complex locus)
- DLG1 (discs large MAGUK scaffold protein 1)
- ABTB2 (ankyrin repeat and BTB domain containing 2)
- GBE1 (1,4-alpha-glucan branching enzyme 1)
- HSPD1 (heat shock protein family D (Hsp60) member 1)
- SERPINB1 (serpin family B member 1)
- TXNRD1 (thioredoxin reductase 1)
- HM13 (histocompatibility minor 13)
- BZW2 (basic leucine zipper and W2 domains 2)
- ABL2 (ABL proto-oncogene 2, non-receptor tyrosine kinase)
- RAB7A (RAB7A, member RAS oncogene family)
- LRPPRC (leucine rich pentatricopeptide repeat containing)
- GMDS (GDP-mannose 4,6-dehydratase)
- RABGEF1 (RAB guanine nucleotide exchange factor 1)
- YWHAE (tyrosine 3-monooxygenase/tryptophan 5-monooxygenase activation protein epsilon)
- ARIH1 (ariadne RBR E3 ubiquitin protein ligase 1)
- ZNF217 (zinc finger protein 217)
- NUP98 (nucleoporin 98 and 96 precursor)
- HDAC9 (histone deacetylase 9)
- SLC12A2 (solute carrier family 12 member 2)
- MORF4L2 (mortality factor 4 like 2)
- BMP6 (bone morphogenetic protein 6)
- INTS6 (integrator complex subunit 6)
- TAX1BP1 (Tax1 binding protein 1)
- TOP1 (DNA topoisomerase I)
- TES (testin LIM domain protein)
- TNS4 (tensin 4)
- PCSK6 (proprotein convertase subtilisin/kexin type 6)
- CHKA (choline kinase alpha)
- ARF4 (ARF GTPase 4)
- SPTLC2 (serine palmitoyltransferase long chain base subunit 2)
- HSP90AA1 (heat shock protein 90 alpha family class A member 1)
- IPO7 (importin 7)
- DDX5 (DEAD-box helicase 5)
- KPNA4 (karyopherin subunit alpha 4)
- RTN4 (reticulon 4)
- TPM4 (tropomyosin 4)
- KIAA0040 (KIAA0040)
- RASAL2 (RAS protein activator like 2)
- UBAP2 (ubiquitin associated protein 2)
- KCMF1 (potassium channel modulatory factor 1)
- EGFR (epidermal growth factor receptor)
- SLC4A7 (solute carrier family 4 member 7)
- ATXN2 (ataxin 2)
- NEDD4L (NEDD4 like E3 ubiquitin protein ligase)
- DDX56 (DEAD-box helicase 56)
- SAV1 (salvador family WW domain containing protein 1)
- KCNH8 (potassium voltage-gated channel subfamily H member 8)
- TMEM41B (transmembrane protein 41B)
- EXT1 (exostosin glycosyltransferase 1)
- THBS1 (thrombospondin 1)
- CYTH3 (cytohesin 3)
- XRN2 (5'-3' exoribonuclease 2)
- LSR (lipolysis stimulated lipoprotein receptor)
- PITPNC1 (phosphatidylinositol transfer protein cytoplasmic 1)

Gene set: Cabozantinib (S-malate)_SW1417
Cabozantinib (S-malate) perturbation in SW1417 cell line (Tahoe Therapeutics)
